Gene list: CRCGN015_MCF10A.TP53.M_24H:L09
Species: Homo sapiens
Database: Harmonizome dataset Carcinogenome Chemical Perturbation Carcinogenicity Signatures
Description: iq 10.65 um perturbation at 24 h in MCF10A.TP53.M (Carcinogenome)
Set type: small molecule perturbation
Association: gene-small molecule perturbation associations by differential expression of gene following small molecule perturbation
Measurement: gene expression by L1000 assay

Increased expression (1000):
CCP110, CXCR4, ABCF1, SPAG4, KLHL9, TLR4, NCK2, RALA, SIRT3, HLA-DRA, LOXL1, ANO10, PAF1, TSEN2, C5AR1, BMP4, SPATA7, SNCA, MKNK1, SMIM40, TRIM66, ADGRE5, NNAT, ZNF195, PRKCD,
TLR8, NHERF4, C3AR1, INPP5J, TM6SF1, IL17RB, USP20, RAP1GAP, ZBTB44, PRDM1, AMT, LEFTY1, CHST5, LOC122526780, NHLRC1, FSHB, RCBTB2, RASA2, ANK2, NEK11, PLA2G15, ABL1, NFE2L3, ZNF354A, CUL7,
SIX3, LILRA6, LILRB2, CDX2, CRYZL1, IKZF1, CEP83, FICD, ADGRG1, NUCB2, PDE1C, TRIM13, IFT74, FABP1, PCCA, TP53BP2, CLEC5A, MYRIP, PPP1R9A, CRELD2, OR7C2, ALPK1, APOE, CSPP1, PCDHB1,
PRTN3, GABRB1, FRRS1L, NLGN4Y, DENND2D, THEMIS2, ZNF671, GTF2F2, RNF186, PHKA1, COA7, RPGRIP1L, TCEA2, FTCD, MIIP, HBE1, DNMT3A, PGGHG, CFAP69, RAI14, CCNP, TSNAXIP1, CLCN6, ZNF692, BTBD8,
MAN2C1, TEX13B, CAMKV, SALL2, DMXL2, TRIM45, NALF1, PIK3R5, CEP152, PTCD2, PTPN7, CYSLTR2, PPFIA2, ATG7, BPGM, ZNF34, CAMK1D, ALOX12, PILRA, LOC124907012, ACVR2B, GH1, SLC4A8, CETN1, SIGLEC9,
PPFIBP2, PARP6, TMEM94, NPHS2, TERT, APBB3, LYN, KATNIP, APBA2, PRELID3A, LHX3, SLC6A12, BTNL2, GJB4, NINL, LAIR1, AZU1, LYL1, GNB3, CASD1, NT5DC3, ARPP21, MKS1, RIC8A, CDK5RAP2,
CD8A, SENP7, ITGAX, MSRA, NOD1, DDN, CARD9, SLC6A1, NFKBIE, ATP1B2, KHK, MRNIP, LGI1, NAP1L3, RGPD1, TEX13A, CCPG1, TLN2, LOC102725023, FAIM, CES2, MCTP1, OSGIN2, NEIL1, TRIM52,
TSHB, SERGEF, HSF4, SARM1, ITGA8, CPQ, ELMO3, POU2AF1, SNTA1, CEACAM4, KCNMB1, GFOD2, PARD6A, ZFP2, BBS7, DUSP28, TYW1, INPP5K, ZNF804A, CEP70, DNAH2, IRAK3, KLRG1, PALM, SCN3A,
COL8A2, RASAL1, RBM41, ADH1A, P2RY13, SULT1B1, AMPD2, ZSCAN9, ITIH3, CFHR2, SCAPER, ANKRD37, PROZ, ARID3A, ALMS1, RWDD3, ACVRL1, CNTNAP3B, ZKSCAN5, B3GALT1, BBS9, ACSM3, ZNF573, ZNF589, POU2F1,
ALLC, LRRC8D, DYNC2I1, CDHR5, MOCS1, SLC29A2, TBCEL, TBX21, DRC11, FBXO42, MUC3B, RNF146, GABRG2, DAO, TAGLN3, HTR2C, EMX1, ST8SIA4, ERCC4, VPS33B, DENND4A, USP9Y, PTGDR, CCR1, LRRC19,
TAS2R16, SOX2, ACTL8, SORCS3, MOB3B, GH2, FPR3, FPR1, TMEM176A, POMC, ABCC6, ARHGEF9, IGSF1, IFNA21, NTF3, ITIH4, FOS, FCGR3B, FANCF, CHKB, DAAM2, GABRA4, NTSR1, HBZ, TRMT1L,
SEPTIN5, KCNC1, OPRK1, CD300C, CPLANE1, GPR50, AQP9, SAGE1, MAGIX, ZNF260, ARHGAP8, PTPRT, MANEA, ZNF550, TMEM176B, GPR162, SCN3B, OBP2A, KRT83, DRP2, NUDT19, NDUFAF7, SPAST, NIPSNAP3B, GSE1,
SLC22A8, COL11A1, DNAH6, SLC22A14, IQSEC2, NRXN3, ACTR8, TSSC4, MTOR, FIG4, EPB41L5, SLC26A6, LIG4, SLC22A2, CD8B, HSD11B2, ADRA2B, GHRHR, DHODH, HYI, ZFY, TRAPPC14, THRB, MTAP, PRODH2,
KIR3DL3, TBC1D30, EFHD1, ZNF208, P2RX4, NLGN1, SPTLC3, VPS16, CDK3, KLHL3, ARHGAP22, SPINK4, KCNJ1, STON1, TCEANC2, GOLGA6B, CD101, CDKL3, KRT32, RUSC2, E2F4, ERBB4, GNAT2, CEP290, FOXH1,
GPR75, FPGT, FCAR, CSHL1, WDR19, SLC25A22, MADCAM1, CELSR3, MS4A5, HHLA1, KIR2DL4, UPB1, BAIAP3, CSH2, NPIPA6, CUBN, PLEKHG6, ARMCX4, ZNF514, ADAM11, DCUN1D4, CADM3, ASB13, S1PR1, ALDH1B1,
PDE1B, OBP2B, PCK2, OCM2, TTLL3, TESK1, SLC12A5, EDEM3, GRPR, SLC15A3, RIMS1, NR1I3, GZMH, PTPRD, FYB1, CPNE7, IPO9, STXBP5L, DYRK3, ZNF343, FGD2, HTR1E, CCDC87, ITIH2, DUS4L,
LILRB4, HPX, TMLHE, ARHGEF10L, PAH, LOC102724560, TPSG1, AMPD1, WDR7, ARL4C, LNX1, MUC2, MZB1, ZNF154, PRKCE, CALY, TMCC1, CNTFR, CACNB1, POLI, DHX57, ZNF345, GRIN2A, PROP1, RNF208,
GPALPP1, HYOU1, GNRHR, ARHGEF26, STX4, ITFG1, SUOX, ZKSCAN3, PNMA8A, SCN2A, VPS35L, PIAS1, CRHR2, ZC3H3, CRMP1, KCNAB1, IPO13, DUSP8, GPRASP1, NOX4, LY6H, GALP, C5AR2, AFAP1, NKRF,
IFNAR1, EMILIN2, SLC25A13, PBLD, KCNE2, TRIM62, CUL9, IL5, AP4M1, SERPINB10, POLH, OR10H3, EHMT2, MAP3K10, HEPH, ZNF43, RASL10A, MMP9, HOXB1, PLEKHO2, PTPN1, MILR1, IFT70A, KRT38, NANOS1,
PDE6B, PIK3CG, PDE12, SULF1, IQSEC1, SLC17A5, CA5B, THUMPD2, BTG4, MRPS10, BBOX1, LRCH1, FUT4, OR12D2, ADGRB2, SLCO4A1, DNAJC28, NPHS1, ELAVL4, CAB39L, ZNF665, KDM5D, JRKL, ZNF132, MSR1,
CBL, OR5I1, SLC13A1, SLC12A9, SLC14A2, MICAL3, PLAAT2, FRAS1, GPR21, ITIH1, GRM6, COQ8B, HOOK3, TEK, ETFDH, CACNG2, CUEDC1, IL36A, TOPORS, CCDC102B, KCNQ2, IL5RA, CCL15, PCDHGA5, TNFRSF11B,
AQP7, SHFL, DDX25, CASP10, RAB30, CNGB3, SHBG, POLM, ATOH1, IL25, TAF1C, TRPM3, MAPK12, LIPF, ARID5B, ZNF239, NMBR, POU1F1, MAPK8, AP2A2, CBR4, LATS1, C5, SNX13, ZNF415,
TUT1, ZNF235, TAPT1, TYW2, PRDM9, FZD1, CHN1, CYRIA, HRH2, DPYS, SNAPC4, RIC3, TNFRSF11A, KLRD1, FARP1, GOLGA1, SNAP91, ZSCAN32, MAGI2, GAS6, SNAPC3, REEP2, LOC124904942, HAUS6, SYNPO2,
ZNF510, FAM76A, EVI5, COL1A2, TTLL4, AKAP1, TMEM35A, CXCR1, TBX6, SLC5A2, ERV3-1-ZNF117, NSUN5, TAS2R4, DRD5, A1CF, ZNF273, LUZP2, ADGRE3, MYO16, PLCH2, DIPK1A, PLGLB2, RNF2, CDK11A, EIF2B4,
KIR2DS4, TNFRSF17, KLRF1, NAV2, ASB8, PDE1A, ZNF562, TREM2, IFNA16, DEAF1, CDH10, ADGRG3, GFI1, NXPE4, SEMA7A, ZSCAN26, ZSCAN18, TET3, ACSM2A, CCL2, CLCNKB, PIM2, AOAH, TLR1, P2RY4,
ADAM21, EEF2KMT, CACNA1C, MXI1, ETAA1, RTL8C, ZNF623, PDE4C, PLA2G4A, PRSS16, SPATA17, ABHD6, ZC2HC1C, MYBL1, CEP112, PPFIA3, SGSM2, PRDM14, CACNA1H, GASK1B, WASHC5, FKTN, MS4A3, OLFM4, PLA2G4B,
ZNF165, LHB, LOC128966622, ZNF253, DOC2B, ALPL, GRM5, PRKX, ATP6V1G2, ZNF250, IFNA7, POM121, SRSF4, SCN4A, MSANTD3-TMEFF1, DFFB, TBL1Y, ADM2, GDAP2, MTMR14, ECHDC2, RAX, CCL5, NOMO3, IFT54,
MAP3K19, AUTS2, NCR1, TRPM6, WDR47, TAF4B, PIGU, ARHGEF16, HIPK2, ALPK3, GFRA4, ST3GAL5, RALYL, GTF2IRD2B, RPGRIP1, TACR2, ZG16, CCDC25, SUGCT, KCNA10, SP4, GALR3, MNDA, MTMR10, PLPP6,
KALRN, MYB, CELF3, SLC34A1, HTR3B, RFX3, MLNR, MYL9, KIF21B, IL7R, ACOT11, G6PC2, PEG10, SMIM5, LILRB5, ZNF688, MOGS, NXF3, PRUNE2, SF3A3, GJA9, HOXA3, THPO, MAP3K7CL, AMELY,
ASIC1, KCNMA1, SCRN3, ART4, CD86, ALK, P2RX6, KDM4C, PRLR, TOPBP1, CPT2, SLC39A2, LINC02854, TTC13, ZNF334, ZBTB3, MYO15A, ZNF682, NFATC4, TRIM15, MED22, CBFA2T2, ARHGAP28, PTPRJ, NAXD,
DGKG, SGK3, SLC26A1, CNNM2, NR3C2, SARS2, AMBN, ZNF492, TACO1, TEP1, ZNF93, BARX1, KIF13A, SLC8B1, PDCD1LG2, RNF25, MAST3, KNG1, GSDMB, CIAO3, BLNK, ZNF79, CRIPTO3, DPEP1, PIGB,
VTCN1, CCDC30, DHRS3, AJAP1, NOX1, TAS2R7, CHRM2, PIK3IP1, GPRC5D, CCL1, ZNF442, FGF23, SEL1L, PSMC3, LILRA2, RASSF4, TAF1B, CLASP1, PDE5A, RUNX1T1, E4F1, ARHGAP33, COLEC10, THBS3, SH2D2A,
MMP17, MAP4K2, CIBAR1, ZFYVE9, ZNF76, WNT2B, PLPPR4, INPP4A, CRLF2, ITGA2, CIRSR, DIPK2B, TCP10L, FRMPD4, NRP2, ZNF835, MC4R, DLGAP2, ZNF10, ENTREP1, MED25, SLC5A3, UGDH, ALDOB, ASCL3,
QTRT1, VPS50, OR3A1, PRSS53, JHY, FLT4, LRRN3, GRM7, OR10J1, SAMSN1, ARHGEF15, ORAI2, SLC11A1, TRHR, ISYNA1, SEMA5A, HECW1, ZMAT4, F2RL2, EPOR, SLC35A1, ZNF280D, AIPL1, GAL3ST4, FBF1,
LYST, CLTCL1, PLIN2, PFKFB1, MARCHF2, CD180, CEP41, LOC107987479, SIRT4, SETD4, FAM135A, ZNF257, STK38, MELK, RAB26, CDC42BPA, TP73, GPR65, IQSEC3, ABHD5, TRPV5, OR1A1, KRT86, TUBAL3, SLC35E3,
PF4V1, GSTA1, NSUN7, FBXO17, RIT2, HAO2, GTPBP10, GABRG3, ESF1, FAM246A, KCNH1, TMEM8B, CKB, SLC2A5, TAAR2, NR6A1, SLC25A14, CTNND1, SRPK2, ANKRD40CL, TNR, WHR1, PRDM10, SLC22A6, TGM5,
BRINP1, NUDT13, KIR2DS2, LRTM1, RDH5, YBX2, ZNF214, CDX1, STMN2, ZHX3, ARMCX2, ESRP2, TSPAN2, ZNF225, PDYN, FCGR2B, AMHR2, KRTAP2-3, CTNNA3, CEACAM7, TG, BPY2B, AP3B2, ANGPTL8, TAFAZZIN,
NFKBIL1, ANKRD36C, DGKI, XYLB, H2BC21, RAPGEF4, GRB7, CCR3, SYNJ1, DNAI4, ZC2HC1A, SSTR4, CCR2, RABEP1, TAF1A, ADCY10, AMBRA1, MRAS, STRN, SSX1, HINFP, MCHR1, PPP1R14D, OR2C1, CD74,
PHAF1, AGO4, THY1, KLRC4, CCR8, FES, BTNL8, TIGD6, DRD2, NPHP1, ACKR5, PLAA, TNRC6B, HSPA1L, OSGIN1, ZNF141, GLB1L, VCY1B, PLCL1, TAS2R8, DOCK3, ZNF254, MYOZ3, GPR31, YIPF4,
IL27RA, KLF7, ENDOU, TULP2, RPA4, RPS6KA6, N4BP3, LOC128966586, TRAPPC11, ZNF771, SLC30A4, TAS2R1, ANKRD11, CCDC121, WIPI1, GUCY2C, SYN1, RCVRN, PACC1, EYA3, NAA11, CFHR5, SLC12A1, PGAP1, UMOD

Decreased expression (187):
UBE3C, DHRS7, CRTAP, TM9SF3, PSMB8, RPA3, SCYL3, YME1L1, TCTA, UQCR10, NFKBIA, GADD45B, CNIH1, ATP6V0B, GRWD1, ADI1, HOXA5, TIMM9, TSPAN13, GLOD4, SLC35B1, CD81, PSMA3, PYGL, MNAT1,
TSPAN3, HDAC2, MRPS16, TGFBR2, EMC7, COX17, PSMD10, ACTR10, CDK2, SLC19A2, TMX1, EMC6, KCNK1, CD164, INPP1, NLRP2B, TMCO1, SRP54, SDHC, SELENOF, IARS2, RDH11, SNX3, PSMB4, ORMDL2,
GTF2A2, ADO, CBR3, PRPS2, HACD2, RTRAF, ALDH18A1, CDK7, NME2, CNDP2, UBE2E1, ERP29, TM9SF1, FBXO7, TMEM147, PCBD1, STAMBP, ZNF185, TUBA4A, PSMD8, MSN, GRN, PGRMC1, SPCS1, PSME1,
ACOT9, JTB, NNT, ATP6AP1, ASAH1, SDHB, PIGH, MAP3K4, SLC6A14, BTAF1, RBM42, NDUFB11, LAGE3, LAPTM4B, SLC25A46, MRPL12, COMMD3-BMI1, AKR7A2, EAPP, TPM4, CDKN3, PRKAR1A, TENT5A, ELAVL1, HNRNPF,
NCOA4, TMSB4X, TMEM106B, LOC124905557, CCT7, DCTN6, PSMD3, SESN1, SNF8, PLS1, PPP1R8, SF3A1, SYPL1, HSPA1A, KCTD5, LGALS3BP, UBA1, RBBP7, CLTC, SERPINH1, HNRNPH2, NDUFAF3, AKT1, STOM, RBM14-RBM4,
VDAC1, SMC1A, SCAF8, MARCHF5, TMEM59, TNFRSF12A, CALCOCO2, WAPL, RABAC1, RPL36, PDCD6IP, GRB14, TMEM14B, CCNB1IP1, GARRE1, MGST3, TRIM16, TMED10, UBA2, TNFSF9, AMDHD2, CHIC2, TXNDC9, BNIP3L, GLB1,
C1QBP, NPC2, TMEM11, GNB5, ATP6AP2, RPS26, DDX46, S100P, BACE2, ANXA7, SNX6, FASTKD5, TM2D1, SRSF9, JAK1, FAM53C, KIF20A, TBCA, BMS1, NDUFB1, CRISPLD2, DCK, LRP10, NCAPG2, TRAM1,
INPP4B, PPID, DNAJB1, EIF3I, SAV1, FKBP3, PNKP, SLC50A1, YTHDF2, DNAJC1, UQCRQ, DENR
